# LJP007 A375 24H-HG-14-10-04-1.11

Organism: Homo sapiens
Source: Enrichr library LINCS L1000 Chem Pert
Set type: genes differentially expressed after treatment with a drug or compound
Resource: https://clue.io/

Up-regulated or higher (57):
- ADD3 (adducin 3)
- ALCAM (activated leukocyte cell adhesion molecule)
- ALDOA (aldolase, fructose-bisphosphate A)
- APOL1 (apolipoprotein L1)
- BACE2 (beta-secretase 2)
- BEX1 (brain expressed X-linked 1)
- CAMK2N1 (calcium/calmodulin dependent protein kinase II inhibitor 1)
- CAMSAP2 (calmodulin regulated spectrin associated protein family member 2)
- CD52 (CD52 molecule)
- CDC50B (cell division cycle 50 P4-ATPase accessory subunit B)
- CEMIP2 (cell migration inducing hyaluronidase 2)
- CLEC11A (C-type lectin domain containing 11A)
- CXCL14 (C-X-C motif chemokine ligand 14)
- CXCL9 (C-X-C motif chemokine ligand 9)
- DAXX (death domain associated protein)
- DUSP6 (dual specificity phosphatase 6)
- ERBB3 (erb-b2 receptor tyrosine kinase 3)
- ETV1 (ETS variant transcription factor 1)
- F5 (coagulation factor V)
- FZD7 (frizzled class receptor 7)
- GAS1 (growth arrest specific 1)
- GBP2 (guanylate binding protein 2)
- HMGA2 (high mobility group AT-hook 2)
- ICAM3 (intercellular adhesion molecule 3)
- IGF1R (insulin like growth factor 1 receptor)
- IMPDH2 (inosine monophosphate dehydrogenase 2)
- KCNMA1 (potassium calcium-activated channel subfamily M alpha 1)
- LYZ (lysozyme)
- MAST4 (microtubule associated serine/threonine kinase family member 4)
- ME2 (malic enzyme 2)
- MOCOS (molybdenum cofactor sulfurase)
- MTF2 (metal response element binding transcription factor 2)
- MVP (major vault protein)
- MXI1 (MAX interactor 1, dimerization protein)
- NIBAN1 (niban apoptosis regulator 1)
- NPAS2 (neuronal PAS domain protein 2)
- NPIPB3 (nuclear pore complex interacting protein family member B3)
- NR3C1 (nuclear receptor subfamily 3 group C member 1)
- NRN1 (neuritin 1)
- NT5E (5'-nucleotidase ecto)
- PBXIP1 (PBX homeobox interacting protein 1)
- PRAF2 (PRA1 domain family member 2)
- PRNP (prion protein (Kanno blood group))
- QPCT (glutaminyl-peptide cyclotransferase)
- RNF128 (ring finger protein 128)
- ROBO1 (roundabout guidance receptor 1)
- SERPINB3 (serpin family B member 3)
- SPRR3 (small proline rich protein 3)
- SSBP2 (single stranded DNA binding protein 2)
- ST6GALNAC5 (ST6 N-acetylgalactosaminide alpha-2,6-sialyltransferase 5)
- SULT1A1 (sulfotransferase family 1A member 1)
- TCEAL4 (transcription elongation factor A like 4)
- TFAP2A (transcription factor AP-2 alpha)
- THBS2 (thrombospondin 2)
- TPD52L1 (TPD52 like 1)
- TRD (T cell receptor delta locus)
- VCAN (versican)

Down-regulated or lower (38):
- ACTR2 (actin related protein 2)
- AMIGO2 (adhesion molecule with Ig like domain 2)
- ANXA3 (annexin A3)
- ARHGEF10 (Rho guanine nucleotide exchange factor 10)
- CDA (cytidine deaminase)
- CHEK1 (checkpoint kinase 1)
- CLDN3 (claudin 3)
- CRYAB (crystallin alpha B)
- DCK (deoxycytidine kinase)
- DSE (dermatan sulfate epimerase)
- EFEMP1 (EGF-like fibulin extracellular matrix protein 1)
- EPHA3 (EPH receptor A3)
- FXYD6 (FXYD domain containing ion transport regulator 6)
- GALNT14 (polypeptide N-acetylgalactosaminyltransferase 14)
- GPX3 (glutathione peroxidase 3)
- HMOX1 (heme oxygenase 1)
- HSPA1A (heat shock protein family A (Hsp70) member 1A)
- IL18 (interleukin 18)
- JUN (Jun proto-oncogene, AP-1 transcription factor subunit)
- LTF (lactotransferrin)
- MATN2 (matrilin 2)
- MBP (myelin basic protein)
- MMP7 (matrix metallopeptidase 7)
- MRPS2 (mitochondrial ribosomal protein S2)
- ODC1 (ornithine decarboxylase 1)
- PKM (pyruvate kinase M1/2)
- POLE2 (DNA polymerase epsilon 2, accessory subunit)
- RPS6KA1 (ribosomal protein S6 kinase A1)
- SCG5 (secretogranin V)
- SCGB2A2 (secretoglobin family 2A member 2)
- SERPINA1 (serpin family A member 1)
- SLC26A3 (solute carrier family 26 member 3)
- SLC2A5 (solute carrier family 2 member 5)
- SMC1A (structural maintenance of chromosomes 1A)
- SPARCL1 (SPARC like 1)
- TFF3 (trefoil factor 3)
- TYMS (thymidylate synthetase)
- USP1 (ubiquitin specific peptidase 1)
